Gene set: Diammonium Glycyrrhizinate_SW48
Species: Homo sapiens
Database: Harmonizome dataset Tahoe Therapeutics Tahoe 100M Perturbation Atlas
Description: Diammonium Glycyrrhizinate perturbation in SW48 cell line (Tahoe Therapeutics)
Set type: drug perturbation
Association: gene-drug perturbation associations by differential expression of gene following drug perturbation
Measurement: gene expression by RNA-seq

Increased expression (100):
HSP90AB1, RPS3, RPS12, AREG, RACK1, RPL3, EEF2, RPL26, RPL23, TMSB10, RPS19, ANXA1, MT2A, LMO7, RPS17, RPL12, TOP1, PDE4B, RPL11, RPL37A, ERO1A, RPL17-C18orf32, RPS4X, RPL4, P4HA1,
HNRNPH1, LOC112694756, RPL36, TGFBR2, GOLGA4, TXNRD1, NR4A2, RPL9, FAT1, RNF43, EREG, RPS8, SLTM, RPL7, ARL6IP1, LAMC2, LDHA, EEF1G, OXR1, NAP1L1, ITPRID2, RPS27, NCEH1, KTN1, RPL37,
SRRM2, EZR, RPL21, KMT2C, HSPA5, RPL30, NPM1, RPL31, NACA, NDRG1, RPS2, PLAUR, YBX1, RPL18, KLF6, RPL35, ARRDC3, LAMB3, SEPTIN7, HNRNPA1, RPL13A, YBX3, GCLC, CD46, HSP90B1,
SET, RPLP0, RALA, ELF3, MDM2, KIF5B, RPS7, ENO1, PRRC2C, NEBL, CSNK1A1, BRD2, PHLDA1, HMGA1, SMARCA5, CSDE1, DSPP, BIRC3, RNF145, COX6C, RSRC2, RPS15A, RPL10A, RUNX2, PCM1

Decreased expression (100):
- ACTG1 (actin gamma 1)
- FHIT (fragile histidine triad diadenosine triphosphatase)
- RCOR1 (REST corepressor 1)
- HMGA2 (high mobility group AT-hook 2)
- IMMP2L (inner mitochondrial membrane peptidase subunit 2)
- CD55 (CD55 molecule (Cromer blood group))
- FRAS1 (Fraser extracellular matrix complex subunit 1)
- RAD51B (RAD51 paralog B)
- FERMT1 (FERM domain containing kindlin 1)
- LAMA4 (laminin subunit alpha 4)
- GPRC5A (G protein-coupled receptor class C group 5 member A)
- IER3 (immediate early response 3)
- TPT1 (tumor protein, translationally-controlled 1)
- GPHN (gephyrin)
- CUX1 (cut like homeobox 1)
- GAPDH (glyceraldehyde-3-phosphate dehydrogenase)
- FOSL1 (FOS like 1, AP-1 transcription factor subunit)
- LRRFIP1 (LRR binding FLII interacting protein 1)
- EXOC4 (exocyst complex component 4)
- MPRIP (myosin phosphatase Rho interacting protein)
- CCSER1 (coiled-coil serine rich protein 1)
- VTI1A (vesicle transport through interaction with t-SNAREs 1A)
- SMYD3 (SET and MYND domain containing 3)
- EGR1 (early growth response 1)
- AKAP13 (A-kinase anchoring protein 13)
- DIAPH2 (diaphanous related formin 2)
- ITGB4 (integrin subunit beta 4)
- EHBP1 (EH domain binding protein 1)
- ATP5F1B (ATP synthase F1 subunit beta)
- S100A6 (S100 calcium binding protein A6)
- FLOT1 (flotillin 1)
- SBF2 (SET binding factor 2)
- IARS1 (isoleucyl-tRNA synthetase 1)
- RPL35A (ribosomal protein L35a)
- ERC1 (ELKS/RAB6-interacting/CAST family member 1)
- ITPKC (inositol-trisphosphate 3-kinase C)
- MKLN1 (muskelin 1)
- RPS21 (ribosomal protein S21)
- GPC5 (glypican 5)
- PRKDC (protein kinase, DNA-activated, catalytic subunit)
- MTAP (methylthioadenosine phosphorylase)
- MARK3 (microtubule affinity regulating kinase 3)
- ANK3 (ankyrin 3)
- PMEPA1 (prostate transmembrane protein, androgen induced 1)
- HDAC2 (histone deacetylase 2)
- AGAP1 (ArfGAP with GTPase domain, ankyrin repeat and PH domain 1)
- CMIP (c-Maf inducing protein)
- FTH1 (ferritin heavy chain 1)
- RAB10 (RAB10, member RAS oncogene family)
- CCND1 (cyclin D1)
- TENM3 (teneurin transmembrane protein 3)
- MTHFD1L (methylenetetrahydrofolate dehydrogenase (NADP+ dependent) 1 like)
- DENND1A (DENN domain containing 1A)
- POTEF (POTE ankyrin domain family member F)
- OSBPL10 (oxysterol binding protein like 10)
- SNX9 (sorting nexin 9)
- KRT18 (keratin 18)
- VCL (vinculin)
- ABR (ABR activator of RhoGEF and GTPase)
- ZCCHC7 (zinc finger CCHC-type containing 7)
- RAB7A (RAB7A, member RAS oncogene family)
- SGPP2 (sphingosine-1-phosphate phosphatase 2)
- CDK13 (cyclin dependent kinase 13)
- EIF4G3 (eukaryotic translation initiation factor 4 gamma 3)
- MBOAT2 (membrane bound glycerophospholipid O-acyltransferase 2)
- ANKRD17 (ankyrin repeat domain 17)
- SMAD3 (SMAD family member 3)
- RPL7A (ribosomal protein L7a)
- ZNRF3 (zinc and ring finger 3)
- S100A10 (S100 calcium binding protein A10)
- VMP1 (vacuole membrane protein 1)
- FAF1 (Fas associated factor 1)
- RPS15 (ribosomal protein S15)
- RBM25 (RNA binding motif protein 25)
- ZBTB7C (zinc finger and BTB domain containing 7C)
- PPP3CA (protein phosphatase 3 catalytic subunit alpha)
- SRPK2 (SRSF protein kinase 2)
- TRAF3 (TNF receptor associated factor 3)
- TMEM123 (transmembrane protein 123)
- KLK6 (kallikrein related peptidase 6)
- CDC42BPB (CDC42 binding protein kinase beta)
- RREB1 (ras responsive element binding protein 1)
- PDS5A (PDS5 cohesin associated factor A)
- PABPC1 (poly(A) binding protein cytoplasmic 1)
- SYNE2 (spectrin repeat containing nuclear envelope protein 2)
- ARHGEF3 (Rho guanine nucleotide exchange factor 3)
- AK1 (adenylate kinase 1)
- ACTN4 (actinin alpha 4)
- CAMK1D (calcium/calmodulin dependent protein kinase ID)
- TNS3 (tensin 3)
- DEK (DEK proto-oncogene)
- SPIDR (scaffold protein involved in DNA repair)
- SGMS2 (sphingomyelin synthase 2)
- POLA1 (DNA polymerase alpha 1, catalytic subunit)
- CTDSPL (CTD small phosphatase like)
- RASAL2 (RAS protein activator like 2)
- ZNF207 (zinc finger protein 207)
- MGAT5 (alpha-1,6-mannosylglycoprotein 6-beta-N-acetylglucosaminyltransferase)
- MAP4 (microtubule associated protein 4)
- ANKRD11 (ankyrin repeat domain 11)
